EI24
Homo sapiens, Harmonizome dataset CM4AI KOLF21J CRISPRi Gene Perturbation Atlas

etoposide induced 2.4. This gene encodes a putative tumor suppressor and has higher expression in p53-expressing cells than in control cells and is an immediate-early induction target of p53-mediated apoptosis. The encoded protein may suppress cell growth by inducing apoptotic cell death through the caspase 9 and mitochondrial pathways. This gene is located on human chromosome 11q24, a region frequently altered in cancers. Alternative splicing results in multiple transcript variants. Pseudogenes of this gene have been defined on chromosomes 1, 3, 7, and 8. [provided by RefSeq, Feb 2014] (NCBI Entrez Gene Database, 9538)

Set type: gene perturbation
Association: gene-gene perturbation associations by differential expression of gene A following perturbation of gene B
Measurement: gene expression by RNA-seq

Increased expression (204):
USP26, BATF, ASB17, GRIA2, SSTR3, FAM86B2, MFAP5, C19orf67, GPR20, OLIG3, FFAR4, TKTL1, IL22RA1, DNASE1L2, SERPINE1, GRXCR2, SIRPB1, ADTRP, CXorf65, SKOR2, FLI1, MYOM3, BIRC3, TMC2, KLLN,
LUZP4, LDHC, GSTT2, OIT3, PRR29, RTP3, CPLX3, KRT72, HBZ, PCDH8, OR2AJ1, OR7A17, SPDYE11, DLL4, SPRR2A, S100A3, PNOC, FAM9B, ZNF503, CATSPERQ, CCDC9B, H1-6, SQOR, AVPR1A, GPX5,
ADGRG7, RCVRN, STX11, MYOCOS, GASK1B, H2BW2, SPMAP1, OR1R1, FAM90A12, SPMIP1, LITAFD, H4C14, SERTM2, AKAIN1, KRT86, SPRR2D, TAF9B, CD48, MAG, MAGEB3, PTPRC, IZUMO4, RS1, OR2A1, KLHL35,
OR51B2, PTP4A1, CCDC91, DOK2, TSPAN8, CFC1, GDF9, IL1RN, ZAN, RNF113B, PDE1B, CFAP74, LY6G6C, C2CD4B, TRIM55, ALDH3B2, NPHS2, SPATA4, WFDC6, KLHL41, PSG8, MAP3K19, KLHL1, C18orf63, KCNA6,
CLIC5, AP2A1, LRRC46, ENDOU, CLEC7A, PCDHGA2, LMOD2, ISL1, SMPD1, ZBTB7A, LMX1B, SERPINB2, CSF1R, GCGR, PSG3, ZC3H12D, CPA1, SAMD5, CHRNA1, PHOX2A, COL6A5, PLA1A, SLC22A24, HRCT1, IL19,
NFATC2IP, CHRM1, CLEC2A, KCNJ15, HEPN1, POTEA, CCDC87, GLRA1, ASCL5, PADI1, TCFL5, FCGR3A, APOL3, HHIPL2, CMTM5, CLCF1, SERPIND1, TOP2A, ONECUT3, GALNT15, TMEM156, PATE2, NF2, NSF, DHX32,
TAF1D, NOMO2, PIMREG, CRCP, RIOK3, MINAR1, SLC7A3, SLC1A3, BIN2, ABCB10, CD79A, SYNGR4, UGDH, ARHGAP33, ETV3L, ZNF320, POLR3F, TNR, MARVELD2, GMEB1, TCF15, ROR1, PRKCB, IL1RAPL1, DGKK,
SULT1C4, TMTC1, WDR5B, CCNB2, MSI2, ARMC3, AURKA, WDR91, CUZD1, SRSF5, CCNK, B4GALT2, PCED1B, SLC6A15, CA1, SLC17A5, PPP3CA, C1orf21, ZNF576, GNPAT, LTC4S, ERBB4, JAKMIP3, DNAAF10, ACSBG2,
RNF208, CARMIL2, LRRC55, STXBP4

Decreased expression (107):
- EI24 (EI24 autophagy associated transmembrane protein)
- MS4A6E (membrane spanning 4-domains A6E)
- CD8A (CD8 subunit alpha)
- TMEM86A (transmembrane protein 86A)
- PARK7 (Parkinsonism associated deglycase)
- DMTN (dematin actin binding protein)
- DNAAF1 (dynein axonemal assembly factor 1)
- PLA2G4B (phospholipase A2 group IVB)
- RBM45 (RNA binding motif protein 45)
- SLC23A3 (solute carrier family 23 member 3)
- CRELD1 (CRELD disulfide isomerase 1)
- HRH4 (histamine receptor H4)
- F2 (coagulation factor II, thrombin)
- RRP15 (ribosomal RNA processing 15 homolog)
- RASSF6 (Ras association domain family member 6)
- SLC25A41 (solute carrier family 25 member 41)
- MRPL27 (mitochondrial ribosomal protein L27)
- LRRTM1 (leucine rich repeat transmembrane neuronal 1)
- SLC23A1 (solute carrier family 23 member 1)
- FAM81B (family with sequence similarity 81 member B)
- FNDC8 (fibronectin type III domain containing 8)
- TCEA3 (transcription elongation factor A3)
- FBXL19 (F-box and leucine rich repeat protein 19)
- FGR (FGR proto-oncogene, Src family tyrosine kinase)
- PHF20L1 (PHD finger protein 20 like 1)
- TMEM150B (transmembrane protein 150B)
- HUS1B (HUS1 checkpoint clamp component B)
- RTL9 (retrotransposon Gag like 9)
- CLDN14 (claudin 14)
- MUC20 (mucin 20, cell surface associated)
- ARHGAP15 (Rho GTPase activating protein 15)
- OTP (orthopedia homeobox)
- MOCOS (molybdenum cofactor sulfurase)
- GK3 (glycerol kinase 3)
- ZPBP (zona pellucida binding protein)
- CSAG3 (CSAG family member 3)
- NPFFR1 (neuropeptide FF receptor 1)
- BHLHE40 (basic helix-loop-helix family member e40)
- SLC26A8 (solute carrier family 26 member 8)
- FAM151A (family with sequence similarity 151 member A)
- C19orf47 (chromosome 19 open reading frame 47)
- PJA2 (praja ring finger ubiquitin ligase 2)
- LY75 (lymphocyte antigen 75)
- FRMPD1 (FERM and PDZ domain containing 1)
- ABHD6 (abhydrolase domain containing 6, acylglycerol lipase)
- EPS8 (EGFR pathway substrate 8, signaling adaptor)
- UFD1 (ubiquitin recognition factor in ER associated degradation 1)
- E2F1 (E2F transcription factor 1)
- ABCB4 (ATP binding cassette subfamily B member 4)
- TRIM8 (tripartite motif containing 8)
- KLHDC4 (kelch domain containing 4)
- LOC124904542 (uncharacterized LOC124904542)
- NPM1 (nucleophosmin 1)
- CAPN14 (calpain 14)
- N4BP2L1 (NEDD4 binding protein 2 like 1)
- MBLAC1 (metallo-beta-lactamase domain containing 1)
- MRPL43 (mitochondrial ribosomal protein L43)
- COL18A1 (collagen type XVIII alpha 1 chain)
- FAM32A (family with sequence similarity 32 member A)
- MAPKBP1 (mitogen-activated protein kinase binding protein 1)
- GREM2 (gremlin 2, DAN family BMP antagonist)
- MAP3K4 (mitogen-activated protein kinase kinase kinase 4)
- DDT (D-dopachrome tautomerase)
- FCRL5 (Fc receptor like 5)
- WAS (WASP actin nucleation promoting factor)
- AP2M1 (adaptor related protein complex 2 subunit mu 1)
- MRPS7 (mitochondrial ribosomal protein S7)
- SNPH (syntaphilin)
- SLC7A11 (solute carrier family 7 member 11)
- TRIM6 (tripartite motif containing 6)
- SLC39A3 (solute carrier family 39 member 3)
- NUDT11 (nudix hydrolase 11)
- ATP5PO (ATP synthase peripheral stalk subunit OSCP)
- KIAA0319L (KIAA0319 like)
- PCDHB15 (protocadherin beta 15)
- SORCS3 (sortilin related VPS10 domain containing receptor 3)
- MMRN2 (multimerin 2)
- ZIC3 (Zic family zinc finger 3)
- GMPPB (GDP-mannose pyrophosphorylase B)
- HPDL (4-hydroxyphenylpyruvate dioxygenase like)
- PITHD1 (PITH domain containing 1)
- PNMA2 (PNMA family member 2)
- MBLAC2 (metallo-beta-lactamase domain containing 2)
- POMP (proteasome maturation protein)
- ZNF444 (zinc finger protein 444)
- POLR2K (RNA polymerase II, I and III subunit K)
- TMPRSS11D (transmembrane serine protease 11D)
- DNAJC5G (DnaJ heat shock protein family (Hsp40) member C5 gamma)
- ZIC5 (Zic family zinc finger 5)
- KCNQ4 (potassium voltage-gated channel subfamily Q member 4)
- RIT2 (Ras like without CAAX 2)
- ZNF776 (zinc finger protein 776)
- ZFAND4 (zinc finger AN1-type containing 4)
- DOCK10 (dedicator of cytokinesis 10)
- DTX4 (deltex E3 ubiquitin ligase 4)
- PUS1 (pseudouridine synthase 1)
- FAM234A (family with sequence similarity 234 member A)
- IMMT (inner membrane mitochondrial protein)
- TMEM243 (transmembrane protein 243)
- MEPCE (methylphosphate capping enzyme)
- AHI1 (Abelson helper integration site 1)
- SLC35E2B (solute carrier family 35 member E2B)
- ATL3 (atlastin GTPase 3)
- USP8 (ubiquitin specific peptidase 8)
- IFT70B (intraflagellar transport 70B)
- KIF5C (kinesin family member 5C)
- ZNF460 (zinc finger protein 460)
